Organism: Homo sapiens
Source: Enrichr library LINCS L1000 Chem Pert Consensus Sigs
Set type: genes differentially expressed after treatment with a drug or compound
Resource: https://maayanlab.cloud/sigcom-lincs/#/Download

Up-regulated or higher (245):
P4HA1, NPIPA1, SERPINB2, SMYD3, COL1A2, TIMM22, NOTCH3, LTBP1, PEG3, TRIM14, MLPH, LY86, NOTCH1, UBE2G2, MB, HIP1, C2CD5, SLC25A14, IDH3B, INAVA, EIF4G3, PARD3, ABHD11, RRM1, BCAS3,
SSRP1, PFN2, COL6A3, FHOD3, JAG1, LMNB2, YWHAZ, SLC19A1, FUS, PLXNA1, OBSL1, TARBP1, GLO1, SLC7A1, MRPL17, PRPF4, ZNF692, MGP, MYBL1, NUP62, CDHR1, PFKM, KIF1B, MCM3, AHSG,
UMPS, RFC5, TEX10, IKZF1, RAD51C, TUBG1, PAN2, CLTB, PPP3CB, HLA-DRB1, SPDL1, POSTN, PNN, PBX3, DCT, BCKDK, ZBTB38, ENO2, RRP1B, TNC, CD300A, SLC6A8, MLEC, ENC1, C3,
MRPS16, NAGK, TLN1, BIRC5, REEP1, PCSK1N, CD83, TMC5, STC1, ATP2B2, APOA2, PPP1R14B, ZNF331, ATP2B4, CDC25B, TBC1D9, USP18, CCDC86, NVL, PROM1, ASPN, LOXL2, HNRNPAB, CD1C, NME4,
YME1L1, PSRC1, NBEA, S100A9, CSDE1, IFRD2, SRC, JADE2, CCNA2, CS, LCP2, SLC16A6, ELN, NFKB2, PRKACA, CRABP2, SON, TOX3, SPDEF, STUB1, PIP, RNASE6, SALL2, SLC25A11, RIPOR2,
ZNF83, SUSD4, SERPINH1, MEA1, SERPINB6, HLA-DRA, COG7, PSMB5, RXRA, PIP4K2A, CPB1, IPO13, CTPS1, FBP1, CD74, AURKB, MYH10, RERE, LRBA, UCP2, POLR3E, SMC4, INPP4B, MIS18A, SNAP25,
IRF8, RFC2, RNASEH2A, PDLIM7, NOP56, CSGALNACT1, AFP, TTC3, CSE1L, NQO1, PPOX, TBC1D16, SFRP1, PTP4A3, HLA-DPA1, USP7, NFATC3, RPL10, SH3BP4, CALM3, ITGAM, FAP, NUDT9, CD44, GPR183,
CAMK2N1, ERBB4, SVIL, TEAD4, AP1S2, PCDHGA3, NOL6, MCM10, BRD3, ZMYND8, HLA-DMB, ADCY1, COL15A1, KIF20A, CX3CR1, CDC20, CAB39, NFATC4, SHC1, INA, LDOC1, SRSF7, BIN2, ARID1A, PIK3R3,
NR2F2, WDR6, MEIS1, JAK1, DENND4B, OLFM1, VSNL1, KYNU, GABBR2, GINS1, CLTC, LRRC8D, FYB1, KDM5D, SLC47A1, PIMREG, SPEN, MCM2, LGALS2, BEX1, UBAC1, ESR1, TGFB1, SSBP3, CLIP2,
TFF1, TGFBI, CD4, SEPHS1, MEF2C, PILRB, IFIT1, S100A7, SLC6A14, SERPINF1, RAB14, PODXL, CAPN3, DEAF1, CLK2, HLA-DQA1, COLEC12, FST, TPM4, DDX3Y

Down-regulated or lower (246):
ABCA8, ABHD3, ACKR3, ACOT9, ACSL5, ACTB, ADD3, ADGRG6, ADH1C, ADIRF, ADM, ADRA2A, AGPS, ALCAM, ANKRD11, ANPEP, ANXA1, AQP3, AQP9, AREG, ARL4A, ARPP19, ASS1, ATF3, ATP6AP2,
BAALC, BHLHE41, C1D, C1R, CAV2, CCN1, CD40, CD52, CDKN2C, CFD, CFH, CHI3L1, CHPT1, CLDND1, CLEC2B, CLU, COCH, COL9A3, COMMD8, COX5B, COX7B, COXFA4, CPQ, CPT1A, CSRP1,
CTH, CXCL13, CXCL14, CXCL2, CXCL6, CXCL8, CYBA, DCN, DEPP1, DOCK4, DPYD, DRAM1, EDEM1, EDN3, EGR3, EIF2S3, ELANE, ELF5, EMP1, ENPP4, ETNK1, EVA1B, F2RL1, FGFR3, FKBP1B,
FNTA, FZD1, FZD6, GABARAPL2, GATM, GGH, GJA1, GMFG, GNA15, GNAI1, GNG11, GNPTAB, GOLGA8H, GPER1, GPM6B, GPR137B, GPR37, GSTP1, GSTT1, HAPLN1, HERPUD1, HNRNPL, HOPX, HSD11B1, HSPA13,
HTATIP2, ID4, IFI27, IFI6, IGF2BP3, IGFBP2, IL18, IL1R1, IMPA1, ISG20, ITGAE, ITGB1BP1, ITPRID2, JADE3, JCHAIN, KCNAB1, KIF14, KLF5, KLF6, KLHL24, KRT13, KRT19, LEPR, LPAR1, LTBP3,
LXN, LY75, MAGEA12, MAGEA3, MAGEA6, MALL, MAOA, MAP1LC3B, MAP7, MATN2, MET, MEX3C, MFAP3L, MKNK2, MME, MPO, MPPED2, MSN, MT1E, MT1F, MT1G, MT1H, MT1HL1, MT1M, MT1X,
MT2A, MXRA7, MYLK, NLGN4X, NNMT, NPTX2, NR1H3, NXT2, OLFM4, PAPSS2, PCDH9, PDZD2, PENK, PIR, PLAGL1, PLAT, PLSCR4, PPP1R13B, PPP1R16B, PPP2R2B, PRRG1, PSD3, PTHLH, PTX3, PUF60,
RAB13, RAPGEF5, RARRES1, RARRES2, RELB, RIPK2, RNASE1, RP2, RPS27L, RRAGC, RRAGD, RRAS, S100A10, S100P, SC5D, SCAND1, SCNN1A, SCRG1, SDCBP, SECISBP2L, SEL1L3, SERF2, SERPING1, SGK1, SGPP1,
SHOC2, SLC26A3, SLC30A1, SLC39A8, SLC7A11, SORD, SPATA2L, SPINK1, SPP1, SRGN, SRI, SRPX2, STAT3, STK17A, SUPV3L1, SUV39H1, SWAP70, SYNM, TAC1, TFPI, TGIF1, TMEM100, TMEM176A, TMEM176B, TMEM47,
TMEM59, TMT1A, TNFAIP6, TNKS2, TP53I3, TPD52, TPD52L1, TSC22D1, TUBB2B, TXNDC9, UCHL1, UGT2B15, UGT2B17, UGT2B28, UPP1, UXT, VAMP5, VAMP8, WASHC4, WASL, ZNF226

Set: Fenoldopam
